Organism: Homo sapiens
Source: Enrichr library RummaGEO DrugPerturbations 2025
Set type: genes differentially expressed after treatment with a drug or compound
Resource: https://rummageo.com/

Up-regulated or higher (762):
CD109, MARVELD1, TNFRSF10D, TPMT, BATF, KCNC4, KITLG, PRR14, TAC1, PLEKHG3, TXLNA, PIP4K2C, TOB1, RRAD, NEU3, LAMC2, PADI3, CD226, CXCL12, HCAR3, PRKAB1, TRIM55, HLF, PYROXD2, SLC38A1,
CPT1A, PRICKLE2, FCHO1, SDC4, DDB2, KIF5A, SSUH2, CLDN1, RPS6KA1, LCE1B, AK8, ISCU, RABGGTA, SCRIB, CMBL, KCTD11, JUN, TREM2, DHRS2, FOSB, SYNGR3, TANK, F11R, PPY, PYHIN1,
ZNF37A, LAMP1, BTG1, RGS12, GNA15, UBASH3B, AMOTL1, MCHR1, NCSTN, WDR43, HMOX1, GPC1, S100A6, TIGAR, NDRG1, LRATD2, IGFL2, TLL2, IVL, MARVELD2, BCAS2, MAD1L1, ZDHHC5, FATE1, HSD3B1,
TM7SF2, SOCS2, GCH1, TNFAIP2, ZNF165, TNFAIP1, CABYR, LY6D, CASP1, GLTP, ZPR1, CST1, CASC3, TCTA, IFNG, GPR15LG, GCLC, PELO, STRADA, COX6A1, NPR1, ETV3L, IFIT3, FLG, TANC2,
LTA, ZP4, CDH11, FILIP1L, TLR3, CST3, CDPF1, IL13RA1, ATP13A3, ITLN2, C4A, TMEM127, IL23A, HSPA4L, LDB2, NR4A2, FOSL2, FLNA, KIAA1217, PARD6G, F5, SLC1A5, GOT2, HSPA5, ZNF385A,
FLYWCH1, FUCA1, BCL2L1, ANK1, COL27A1, ATP2B3, ALOX5, PLA2G2D, COL5A1, SMIM38, ENTPD2, IRF5, LACC1, GREB1, GLS2, GADD45A, PLEKHG6, CNTNAP4, MTRF1L, SESN1, PRKAB2, POLR2A, POLH, SRC, TTF2,
TMEM40, INKA2, NME1, CAPN2, GDF15, CALR, GNB2, NCR3LG1, SLC39A1, STX6, CHI3L1, ILDR2, GABRQ, REXO2, TP53I3, CYP4F2, NPAS2, UBD, TUSC2, PSMC4, TMTC3, CXCL11, SORCS2, SQSTM1, PRKCD,
DDX56, ZNF219, CYP2B6, NKAIN1, SKI, SLC31A2, GAD1, AGRN, PRKCA, DUSP8, SLC5A5, CA2, PTCHD4, CD83, KLHL30, STRA6, COG1, LIPE, CCDC90B, RTL9, CEL, SERTAD1, CYB561A3, KCP, APLF,
EPS8L2, ASAP2, BBC3, FZD8, RNASE7, CASP7, ZNF786, TSPAN33, FOSL1, BPIFB4, C11orf24, CD6, STARD4, EPHA2, CHST15, TNFRSF10B, TYK2, PLK2, DGKA, NETO2, OSBPL3, DGKZ, SRSF6, MYRIP, ATF3,
AGPAT4, IL18BP, LCE1C, ANKRA2, LIF, PNKD, VANGL2, ABHD4, RETSAT, YBX3, NCEH1, LAMA4, MFN2, RASSF4, NECTIN1, OR2I1, BSDC1, GPNMB, PRRG4, MAST4, DNAJB11, SEMA3B, DSTN, SLC6A12, MOCOS,
DSPP, BTG3, TNFRSF10A, TNFRSF9, ZFP90, LAMB3, SLC75A1, GOLGA7B, CSNK1G1, CEP164, SPRYD4, TRAF1, SLC20A1, TMEM168, CXCL10, TGFBRAP1, PVR, STAT5A, APOBEC3C, CYP4F3, GRHL3, TRIP6, PPM1D, BTBD10, MDM2,
CEP85L, PTTG1, CD68, TTBK1, CEP120, TNS1, TXN2, MS4A6E, EPM2AIP1, LZTS1, VCAN, CDC42EP4, TANC1, FDXR, CPE, C1D, NLRP10, ATP6V1E1, AP2M1, LMNA, ARK2N, MYCT1, DUSP7, INPP1, ETV7,
EGFL7, SRGAP2, MARCKSL1, TAX1BP3, BMP2, DRAM1, SACK1H, TNIP3, IER3, AQP9, AMBP, GAL3ST4, CD274, COX7B, CNGB1, ADRM1, APTX, SLC52A1, CLEC17A, GAK, ITGA3, DEPP1, TBX15, RASAL1, PCNA,
DEFB4A, TYMS, TMBIM1, IGFBP3, CASZ1, TM7SF3, RBM4B, TNFSF9, SPATA18, BLCAP, GPR87, RBM19, APOBEC3H, SEMA3G, TRIM26, ZNF561, GRN, DTX2, GCNT3, SDC1, ETFDH, OTOS, ITGAM, NIPAL4, CFAP20DC,
HRAS, ANXA4, ARVCF, FXYD2, PGF, WHRN, IZUMO4, TSPAN11, PRODH, EGR3, GAMT, RAP2B, CIC, HRNR, GPR132, GAA, TRIAP1, SYT12, ADAMTS7, SEC22A, GINS4, DNAI3, PXT1, NTN1, ABCG4,
IL9R, PLXNB2, MICALL1, ALDH1A3, AARS2, CDKN2B, ZFYVE1, FAT2, BACE2, NFKB2, GDPD5, DSG3, SYN1, LIN7A, SLCO2B1, CEACAM1, BNIP5, RAD51C, SARS1, P4HTM, BAX, XPC, MAPKBP1, NRXN2, TGM4,
TAF9, CCP110, ZFHX2, ATG2A, SLC27A1, FAT1, PGAP1, CYP2S1, VWCE, LRPAP1, PLCH2, CHURC1-FNTB, ZNF106, NRP2, TRIM35, MPO, NR4A1, ABTB2, S100A9, SBF2, CPA4, GPR108, CRB2, MYO1A, PHPT1,
STOM, HSPA1A, ATP2B4, LAMP3, TRIM29, TMEM138, KIF26B, RNF103-CHMP3, RBM22, TERF2IP, TRIM3, GASK1B, HIP1R, RNPEP, GSDME, HSPA12A, NECTIN4, RAD54L2, NHLH2, SLC6A4, ATP5F1B, MAPK6, CYSRT1, PLEC, NEURL1B,
CYLD, FAM53C, KDF1, NOCT, PA2G4, TIMP1, CYP1A1, PI3, EI24, LRIG1, TTYH3, NOTCH1, EDC4, KRT3, ITGA1, CTNND1, HSD17B7, FBXL6, GOLT1A, CXCR2, LCE1E, MOV10, FAT3, BTBD19, STING1,
XIRP1, SLC4A2, JAG1, WFS1, LMBR1, RGS16, KRT5, TEP1, PIDD1, IL2RA, ZMIZ2, CXCL8, DDR1, RPS27L, PLK3, ASPA, APLP2, PPIF, APOL2, NINJ1, ACHE, CSKMT, SLC4A3, CCNK, HYOU1,
PLIN2, AP5Z1, DNTTIP2, MYLK, ARAP1, CHAC1, TMEM229B, PDE10A, TRAF4, RIPK4, ATP6V0B, PSAT1, CCL20, XKR6, ID2, RHOB, ZNF598, PMAIP1, SERPINA6, SMTN, PHLDA3, BCL3, PLEKHB2, FTH1, PTPRE,
TMEM185B, FXYD6-FXYD2, CUL9, IL36G, MAFG, CES2, IRF6, FHL2, MT2A, TRPV6, FAM135B, AXL, ACTN4, CEP170B, COA7, CAVIN3, RAB39B, SYTL2, MUC5AC, COQ8A, PADI4, EMC7, PIWIL2, RBM14-RBM4, CERS6,
CD9, ACER2, ACADVL, TSLIG3C, ALDH3A2, KLHL12, TNNC1, TNF, TNFSF4, LOC102724023, IL1B, ELF3, ITPKC, IPO13, PLEKHM2, TGFBI, MFGE8, LDLRAD4, EPPK1, LAD1, BLOC1S2, SCAF1, ZNF79, KIF21A, LHX4,
NANOS1, MTHFD2, LMTK2, SRSF8, DEPDC7, HSPG2, GDI1, CDC42BPB, PNMA1, SLC30A1, CX3CL1, ABCB9, POGLUT1, AUP1, TCAIM, DCP1B, C9orf78, CLCA2, MAP2K3, MANF, RND3, DRAXIN, PLCD3, MYO18B, ERVK3-1,
FAM111A, PLTP, KRT78, CYGB, ESPN, SGCB, CPT2, SH3PXD2B, MDFI, NLRX1, MCC, E2F7, MTA2, PLAU, FA2H, GRAMD1A, SIGLEC14, STEAP3, OXTR, PLIN4, SPRYD7, PTGS2, CFAP46, PLXNA4, XAF1,
MRPL41, HSP90AA1, CSF1, TTYH2, RNF144B, WFDC2, ZC3H12A, PLEKHO2, CYCS, PRPF19, SLC15A3, YKT6, GOLIM4, PLEKHF1, SLC25A15, SLC12A4, DGCR6L, EHF, MSGN1, ENC1, PLXNA2, SERPINE1, TACR1, CCR7, KEL,
CSPG4, RINL, GJB2, CALML5, ALPG, FASN, GPR55, TBC1D8, GPX1, MPEG1, TFPI2, MRPL49, EFNB1, SLC3A2, DACT3, DSE, ETV3, MLF2, RRM2B, CCL22, NQO1, SSH1, CXCL9, HROB, C1QTNF8,
SESN2, FSTL3, SCAMP3, TMEM63B, GM2A, PLEK, PRNP, UBXN8, PDE8A, AREG, AEN, POU2F2, SLC6A3, BCL6, ZNF142, RTN1, NCCRP1, DUSP11, ARFGAP1, LPCAT3, LCE1F, GDE1, SLC9A1, QTRT1, GNPDA1,
TLCD1, STOX2, WNT11, KPNA1, GRM1, GPAT2, SRXN1, IRGQ, KRT19, GPRC5C, TBCCD1, COLEC12, HES2, HCAR2, UNC13A, EMX1, CST4, TRAPPC4, FBXO22, RRP12, KLHL21, HSDL2, SMIM10L1, RNF19B, APOBEC3G,
NEURL3, ICAM1, NEMP1, PLXNB1, SEC61A1, BRMS1L, CDIP1, MYOF, MUC19, SERPINB2, TNFAIP3, CLDN14, PERP, PHYHIP, SHB, MRM2, DUSP14, CYRIA, MTURN, CHST6, KRT17, FAM43A, PDE4C, UPF2, PCLO,
ECE1, TP53INP2, RUSC2, TUBB6, ABCA7, CCL1, FRMD8, RXRA, RTL5, POMZP3, ZNF395, C1QTNF12

Down-regulated or lower (1149):
PDE1C, ZNF292, DUSP19, HDAC9, C12orf75, PTPN13, GABRA4, SUZ12, WDFY1, CHSY1, PPP2R5C, SCRN2, LRRK2, CCDC69, ZFAT, VOPP1, SAMSN1, RPS3, OAS1, SKAP1, PLXNC1, RPL10A, GGA2, ERP44, ALDH6A1,
RHOQ, UBAC2, HERC4, ZNF275, SEC62, NME4, PCDHB11, UVRAG, CSDE1, TRPS1, NT5DC1, PHF21A, TBC1D30, TOP2B, ABCB7, CD28, ST6GAL1, RPL35, STT3B, PATZ1, GLDC, MMP16, POGLUT3, HMGB1, BRWD3,
HLA-E, IDH2, MYO3B, UBE2D2, RPL19, SLC1A4, RRAGD, TDRD3, ACOXL, ZBTB38, RPL29, DGKD, IGF1, ZNF804A, NCOA2, ATP8B2, SIPA1L1, WDR82, ADD1, PLEKHA2, ZNF827, HADHA, FBXO11, SLFN12L, ARL10,
JMJD1C, PAIP2B, DGKH, AK3, OCA2, TP63, RPL15, RPLP2, AKT3, SSBP2, WDTC1, JADE1, ZNF609, SNRPN, ACADM, GDF11, ANXA7, MYO1D, RASGRP3, GHR, GLUL, MEX3A, SRI, RPL34, ROBO1,
PPP3CB, RSL24D1, ATXN1, SLC25A21, ENTPD1, CLSTN1, GTF3A, CDC42BPA, TET1, DMXL1, IQSEC1, CCNI, PABPC4, VPS36, STK24, CYTIP, RNF19A, KHDRBS1, PPP3R1, GRIN2A, DCAF5, POGZ, FAM3C, UTRN, MIA3,
STK17B, BEND4, RAB3D, TNFRSF17, PRR12, RPL18, H2BC13, TUT4, ZNF141, WIPF1, MTA3, ZNF236, ZNF652, NUDCD3, AGPAT3, SAMD9L, ARHGAP17, SMCHD1, TBCD, TRAF3IP3, PCTP, LCP2, CCSAP, CPNE1, MED28,
JADE3, STAU2, HVCN1, CPSF6, RFFL, PIEZO2, PREX1, DPYD, ALOX5AP, ZRANB1, DNASE2, TNFRSF8, ITPR1, CELF2, PEBP1, RAB8B, IFITM2, ATP11C, POU2F3, TMEM156, CDKN1B, TLE5, RESF1, FAM117B, KLHL4,
SOS2, SEC23A, IFNAR2, DAAM1, PPP1R12A, MORF4L1, DGKB, PLSCR1, RNASET2, PRKCB, CEP170, CHD7, MED12, SIK3, S1PR1, EXTL2, PTPRD, CD79A, ZNF608, RPL7A, KDM5B, MGAT5, TMEM51, HNRNPLL, ZNF644,
LAX1, MAP4K1, PIK3AP1, WWC3, EEF2K, RTN4, ZMYND8, TMEM117, CTDSPL2, RCSD1, ADA2, DENND10, ARMH3, ASXL1, VPS13B, NFIB, DNMBP, PIP4K2A, CNPY3, TRIB1, RPS27A, GNB1, TAC4, OLAH, LHX2,
TAF4B, SEMA7A, RPL32, DOCK8, VPS26B, GPR18, GRID1, RPL14, RPL37A, ZDHHC14, SOX5, RPL31, EPHB1, UBE2G1, STAG2, RIPOR2, ZFAND3, DEPDC1, APBB2, CHPT1, KIF2A, CPNE8, CREB3L2, TEC, SENP7,
ATP8A1, ATP11B, ALKBH5, RASSF3, DYRK1A, USP37, PLCL1, RAD51B, SEPTIN6, TNFSF12, DOCK11, MYCBP2, ABCC1, SLC15A4, TNFRSF1B, WWTR1, RAB3GAP1, MYO16, BPNT2, CDV3, AURKAIP1, PHACTR1, SH3BP1, CD81, TPM4,
LRRC8C, DUSP22, TGOLN2, WNT10A, TMEM245, VPS13C, KDM4C, RAP1GDS1, BCR, HNRNPUL1, IFI16, PHF19, CHST11, MRPL13, SLPI, TBC1D22A, ORAI2, TLN2, FCHSD2, INSR, RPL35A, SLC38A1, CCDC32, SEC11A, BAZ2B,
DYRK2, ZNF639, RFLNB, ANKIB1, ANXA11, CCDC85B, SUSD3, RIMKLA, CYSLTR1, RPL39, SLC25A23, KMT2E, RPS10, CAMK1D, GNAQ, LARP4B, PCIF1, LAG3, LIMD2, SLC2A3, SLAMF6, MYL12A, PPM1B, MAP3K5, TM9SF3,
GRB2, STAU1, EIF2AK3, PPP2R5E, AARS1, RB1, LIMS1, CLASP1, TPD52, PNRC1, TOR4A, PARD3, LRRTM4, TMTC1, FNBP1, ARHGAP9, RAPGEF2, PKHD1L1, NRAS, PCM1, LYN, EDEM3, KCNJ3, NIPSNAP1, CTBP1,
SYNE1, SAMD12, H2AC20, RBMX, FRMD4A, ACKR4, GLYAT, ARHGAP30, FCMR, FARP1, AK1, UBE2R2, IRF8, AKR7A2, GPD2, B4GALT3, CDH2, CNN2, DIAPH2, ADGRG5, NUCKS1, PPP2R2C, LTA4H, RHOBTB2, COX7C,
BTN3A2, DMD, BCL2, PSMB7, ZNF146, FADS2, PTGES3, RNF103, MCL1, PMPCB, GLT8D1, KPNB1, SGMS1, VEGFB, GYS1, KLF12, H2BC9, TUBB4A, CYS1, MATR3, ADTRP, MAP3K2, DOCK7, GTPBP1, CORO1A,
LIME1, TMCC3, HS6ST3, PARVB, TAOK3, PALM2AKAP2, TXNIP, HS3ST3B1, CABIN1, PDCD4, KCTD20, LDLR, CHST3, BFAR, SSR2, BHLHE41, ITGAL, CCNY, CNOT6L, WAPL, ARHGAP18, SPATS2, SLAMF1, EXOC4, RAB2A,
TK2, AICDA, STX7, UBQLN1, WNT5B, DST, ZNF160, EPS15, H4C15, ARID1B, LOC102724428, TBL1XR1, LDHB, JAK2, POC1B, ATP5MC2, H1-3, CERT1, PPP1R16B, RHOA, CDC42SE2, ATM, SP140, ITPR2, CSK,
DLGAP1, NUMB, SCN3A, SERINC2, RPS16, TNIK, GMDS, SLITRK4, LSM14A, PCDH10, CHRM3, STMN1, B4GALT5, UGP2, ADAM10, MBOAT1, TENT2, SEL1L3, SLC44A2, EIF2S3, RLF, JARID2, RAB4A, RBM47, STK32B,
BCL2L11, RBPJ, C12orf57, INPP4B, SH3KBP1, RPS7, CXXC4, ERGIC3, SLF1, BARX2, AGPAT5, ANKRD44, CD53, MACIR, EIF4B, KLHDC3, BMP2K, WNK1, TRIO, UQCRH, F13A1, MIOS, NCR2, ADAM2, SEPTIN7,
ADD3, SYNRG, ANO6, GPR15, MLLT3, H2BC17, NACA, EIF4G3, MAN2A1, PNOC, CUL3, NCOA1, BNIP3L, APELA, TCF7L1, UBE2J1, DSC3, MIMS1, NALF1, CAB39, NR2C2, GNA12, PIBF1, RHOH, COL19A1,
RPL30, ANP32E, EIF3L, USP34, ZNF516, CD27, BCL11B, SPOPL, ZNF24, ALDOC, ZDHHC18, PTPRC, ATRX, DCTD, PGAM4, GPBP1, EVI2B, FLOT2, ILRUN, ANKRD27, NEXMIF, COTL1, STAMBPL1, LMNB1, INAVA,
CSRNP3, UNG, PTPN14, ERO1A, NAP1L1, BMPR2, EPB41, PRDM2, COL8A1, ANP32A, ARHGEF6, USP22, GFI1, UBE2E1, MBD5, ETS1, SERGEF, RPS6, H6PD, HLA-C, BAZ1B, ELOVL5, AMIGO1, RPL6, HTRA3,
ERGIC1, TMEM123, KCNQ5, FBXL17, SMAP2, RNF216, PPP3CC, KCTD12, BTLA, UNC13C, DOCK9, FXR1, IQGAP2, RAD23B, SLC9A7, CAMK2D, PACS1, SEPTIN10, RPL11, RNF138, BTN3A3, GMFG, LRIG1, MEF2C, ITGB5,
PLP2, TEAD1, ST6GALNAC6, TMEM140, PAQR8, RHOF, MEOX1, SYPL1, IL27RA, TOX2, DOCK2, TBC1D5, HNF4G, H1-5, SMARCA4, PIM2, HLTF, ATXN7L3B, MYO9A, LITAF, SGCE, ST8SIA4, BBX, MOGAT3, POU2F1,
MALRD1, GPR174, GSTP1, CTNNA1, TCEA1, KIF11, AMFR, INPP5D, CLVS1, EEF1B2, RGS19, SSR3, NME2, CPEB3, SMDT1, PCMTD1, ZFAND1, MRPL19, TXNDC11, HNRNPA0, RAB29, TRIM44, RPL26, SERPINH1, SLC44A1,
PTPRG, SMC1A, MBNL1, INVS, RPS29, TRRAP, DIS3L, CHD6, SLC4A7, H1-4, PTPRK, PI4K2B, LYRM4, MSL3, AGTPBP1, OLA1, SND1, SNX30, OXR1, ATF7IP, TNFRSF13C, RACGAP1, HS2ST1, CHST12, RAP1A,
RAB37, STIM1, PLCG2, GIMAP4, SCCPDH, RNGTT, PDE7A, RAB27A, PTPRS, LRRC20, ELMO1, STXBP6, ANKRD28, CD38, PARP1, SLC1A1, RPS21, PVRIG, SCD, PCBP1, DTX1, REEP5, MTDH, OR2V1, G2E3,
B3GNT2, CDKL5, SNTB1, ZZZ3, LY86, CSMD1, NBAS, TUT7, FNDC3A, ITGA4, KCNA3, GNPDA1, MAST3, OSBPL9, MEX3C, HIVEP1, RPL3, MTUS1, NIPA1, PHB2, GRAP2, ASPM, KDELR1, TPST2, PPM1K,
H2AC11, RABGAP1L, PDS5A, PRG2, ACADS, ARHGEF25, GRSF1, SART3, HMGCR, LCORL, H3C7, CTDSP2, BARD1, FXYD5, GNG7, PICALM, MB21D2, SYNE2, ADAR, AREG, CCNG2, RPL23, CBFB, CD84, SCNN1B,
IFI44, ZMYM3, USP7, ARPC1B, PARP8, UBA2, MAPK10, EPSTI1, DNAH17, CBL, BTBD2, MX2, SLC25A1, RBMS3, ERBIN, IL18R1, TRAF5, MRTFA, H2BC18, NUDT3, IRF2, IGF2BP3, RPL7, TCF7L2, RIMBP2,
RPS2, ALDH1L1, IL16, MEST, H2BC4, GPR160, TOMM20, TASOR, MACROD2, RPS25, JCHAIN, RPS18, SETD2, UBE2H, TXNDC5, MRPS27, VWA8, EVI2A, SUMF2, PCDH9, NPM1, AUTS2, MCM7, WDFY4, FLT1,
ACTR2, RPS23, FLII, IDH1, EIF2AK2, GFOD1, SLCO5A1, SCIMP, LRRFIP1, PHKB, TBC1D10C, SSH2, KDM3B, TREM1, CALN1, ZDHHC20, PDGFRB, NAALADL2, PFKL, RPS11, DOCK5, ECI2, FAM78A, TMTC2, RGS3,
DENND5B, ARID5B, UBA7, NXPE3, CNTNAP1, DOCK10, H2AC4, SEC14L1, UBR5, GNAS, PPP2R5A, RPS6KA3, GDNF, H2BC3, NHERF1, FREM1, PUM2, RPS13, H1-2, USP3, CCDC91, SHROOM3, TBC1D1, PSD3, BBS9,
TMEM131L, ARID5A, MSI2, CADPS2, USP6NL, TASL, AK2, H2BC14, RPS15A, PRKCA, GCSAM, VAV1, BRD3OS, H2AC14, SEMA4D, HEY1, SLIT3, CDR2, CRYZ, MTARC2, RPL27A, RPL5, OMA1, ARHGDIB, SEPHS2,
ATP2A3, DARS1, NEK6, ABHD14B, TMX4, MOB3A, LPGAT1, CDKAL1, STRBP, MIDEAS, SRPK2, GLCCI1, MOXD1, SPG11, RPS9, VGLL4, FRK, OGFOD3, SMYD2, QPRT, ADNP, TREX1, BICRAL, USP25, CACNB4,
RALB, CDK14, YPEL5, LIX1L, MYB, GRK3, NRXN3, DDHD1, ZCCHC7, CUX1, ELOF1, SRRM1, TRERF1, METTL15, CYBB, ST3GAL1, DLG1, SYNGAP1, CDK5R1, GALNT10, NF2, RPL9, HERPUD2, ZBED6, RNF4,
PGK1, ANXA6, LY9, LMO3, TRIM6-TRIM34, TMEM268, FBL, S100PBP, METTL9, SOS1, VPS13A, TENM3, SLAIN1, CD22, AKAP6, POU2AF1, CORO1C, AGO2, XIAP, MCTP2, CD48, NKAIN2, RPLP1, NEK7, ARHGAP10,
ARHGAP15, MCUB, RPS8, PCBP2, H2AC7, ZNF107, VKORC1, CIPC, IFI44L, TCF12, UBE3A, KCNH8, SETBP1, TIAM1, CDK19, BRD4, ARHGAP11A, STAT2, RASSF6, XBP1, PLK1, HEATR5B, IKZF2, MYG1, ZNRF2,
RPS14, SPCS1, SMAD4, CERK, SNX29, EDRF1, LOC112694756, FBN2, PGM1, BCAS3, SH3RF1, GTF2I, MTHFD1L, PALS2, ZEB1, SLC25A6, ARB2A, DHTKD1, ACSL1, HCK, CYBRD1, SLC7A8, SIPA1L3, LRCH3, MEF2A,
UBE2D3, ADGRA3, AKAP13, ANTXR2, TMPO, RPS12, ZNF462, CABLES1, GALNTL6, MUC16, NFE2L3, NR1D2, CORO7-PAM16, B4GALT1, TOP2A, CTDSP1, VDAC1, PDE4D, SKAP2, URI1, LRP12, HNRNPF, CD200R1, RNF122, RPS28,
FOXO3, TBX21, RPL22, MRPL45, HIPK2, PHTF2, SLC2A1, ROBO2, ABHD2, CD47, SYNPO, BCHE, CTBS, DPEP2, PBX3, CAPZB, TMEM38A, INSIG2, MANEA, FOXN3, TFDP1, RICTOR, RGS20, INPP4A, SH2D3C,
SUB1, KCND2, ARHGAP19, DENND11, WASL, RERE, TMEM170B, NIN, H2BC15, MIB1, NCALD, CAMK4, LY75-CD302, IFITM1, RNF145, FTO, TTC3, ALDH5A1, CARD11, NCAPD2, ADGRL2, NSMCE3, SEMA5A, ZNF581, DNAJC10,
FSTL5, ZFP64, UBE2K, AFF1, TIFA, EIF3H, SFMBT2, PIGU, NR6A1, PTCH1, PTPRCAP, ABCC4, HBE1, PLEKHH3, PPP2R2A, SLC6A20, HECW2, RSBN1L, DCK, SCRN1, SH2B2, RPS5, CNTLN, BMF, RPL28,
CDK13, HOOK2, EML4, TLK1, LMO4, RPL13A, BLK, CDC20, P2RY8, RREB1, SMARCA2, ISG20, IFNLR1, CA9, HIVEP2, IGSF8, MYO1E, RACK1, GLS2, RALGPS2, ZNF217, WDFY3, ZMYM2, PHF20, MMAB,
DRAM2, TNFRSF19, RHBDD1, PDK3, ATOSA, EZR, MAP3K20, C16orf54, EIF3F, SET, LIMD1, PKN1, CLEC2D, SYNE3, LIMK1, CD99L2, HDHD5, AIM2, SNX10, CDYL2, PIAS1, ANP32B, VWA1, ABCC9

Gene set: GSE135030 11 V 4 FLUDARABINE HUMAN
Study: GSE135030
